Organism: Homo sapiens
Source: Harmonizome dataset Tahoe Therapeutics Tahoe 100M Perturbation Atlas
Set type: drug perturbation
Association: gene-drug perturbation associations by differential expression of gene following drug perturbation
Measurement: gene expression by RNA-seq

Increased expression (100):
LSAMP, AKAP12, MEIS2, FNBP1, THSD4, SLITRK6, HSP90AB1, NRG1, GBE1, FAM13A, CDH10, TRIO, FHIT, CENPF, ANTXR1, BCAS3, KMT2E, PTPRE, PTPRD, NALF1, SET, ERRFI1, FNDC3B, HNRNPU, ZFP36L1,
PTPRK, ARHGAP9, ROBO1, ADGRB3, ARID1B, INSIG2, PCBP3, CADM1, PLOD2, ROBO2, GPRC5A, REV3L, NAMPT, ELL2, THOC2, VEGFA, SERBP1, ITPR2, UBE3A, SCAF11, PTPRM, CNTN4, NKTR, SLFN5, LAMB1,
SPATS2L, ANKS1A, YEATS2, SKIL, ERCC6L2, NSMCE2, MYO6, FAT1, CRIM1, IFI44L, RSF1, MIMS1, HSP90B1, AGAP1, PARD3, BRWD3, PDE8A, LRRC7, BAZ1A, UBR3, BTBD9, SYNE2, ATM, EVL, RBM39,
DYNC2H1, KAT6B, CEP350, VCAN, MTR, SREBF2, ITGAV, CDC42BPA, TRIM44, IL6ST, IFI44, FNIP1, CDH13, DYNC1I2, IWS1, DNAJC5, BPTF, DDIT4, MYCN, BIRC6, CCNL1, MMP16, HILPDA, NGLY1, EPRS1

Decreased expression (100):
DDX1, GAPDH, IGF2, SYT1, ACTG1, PTMA, VIM, LPIN1, COL1A1, SCN9A, RPL38, LINGO2, FMN1, TMSB10, RPL35A, RPL19, PKM, CLTC, TBX2, DPH6, RPLP1, RPL23, HELZ, ARID4B, ZSWIM6,
SOS1, RPL37A, TOP2A, LOC112694756, SMYD3, RPS24, LGR5, RPL34, HNRNPA2B1, ST6GALNAC3, NREP, SLC25A37, FBXL20, NPEPPS, RPL32, CDH2, RPLP0, EIF1, AP3B1, TMTC2, RBPJ, PHLDA1, MED13, PRKCA, RPS23,
MBNL2, KCNIP4, RPS27, RPL8, MKLN1, ARIH1, TRPS1, RPS6, RBMS3, TPT1, S100A6, HMGA1, MED13L, LRBA, VCL, EIF4A1, BRD4, RPL27, UNC5C, LARP4B, CUX1, HSPA5, NME2, PALLD, RPL36,
CDK12, EIF4G2, RPL12, N4BP2L2, HNRNPC, TIMP3, RPL28, ACTN1, ATRNL1, PPP1R13B, UBE2R2, WSB1, TCERG1, FTL, NPR2, CCDC47, VDAC1, GNAS, MARCKS, CALR, EXT1, DST, RAD21, CFDP1, SCLT1

Gene set: Triclosan_CHP-212
Triclosan perturbation in CHP-212 cell line (Tahoe Therapeutics)
